Gene set: Striatum RNA M4 Module (Yellow) PMID26900923
Species: Mus musculus
Database: Enrichr library HDSigDB Mouse 2021
Study: PMID:26900923
Set type: gene signatures collected for Huntington's disease research
Resource: https://www.hdinhd.org/

Genes (776):
A2m, Abca5, Abhd12b, Abhd3, Ablim1, Abtb2, Acan, Acer3, Acp5, Acss2, Adam11, Adamts14, Adamts15, Adamts17, Adamts19, Adamts2, Adarb1, Adarb2, Adcy1, Adcy6, Adcy8, Adgra1, Adgrg5, Adk, Adm,
Adpgk, Adra1b, Adra1d, Afg3l2, Agl, Agpat3, Agpat5, Ahcyl2, Aifm3, Akain1, Akap12, Akr1b7, Aldh1a7, Aldh3a1, Alpk2, Als2cl, Amotl1, Amph, Angpt1, Angpt2, Ank1, Ankrd24, Ankrd29, Ankrd34b, Ankrd34c,
Ankub1, Ano5, Apba1, Apba2, Apbb2, Aplp2, Apol6, Aqp4, Arhgap12, Arhgap22, Arhgap24, Arhgap35, Arhgap42, Arhgap44, Arhgef11, Arl4c, Arsa, Arsj, Asah2, Asap2, Astn2, Atp10a, Atp13a4, Atp1a2, Atp1a3,
Atp1b1, Atp1b2, Atp2a1, Atp2a3, Atp6ap2, Atpaf1, Atrnl1, Atxn7l3, B3galt2, B4galt5, Bambi, Bbox1, Bcat1, Bcl2l15, Bcl2l2, Bend6, Best3, Bmper, Bok, Bri3bp, Brsk2, Btbd3, Btn2a2, C2cd2, Cables2,
Cabyr, Cachd1, Cacna1g, Cacna2d4, Cacng5, Cadps, Calr3, Camk2d, Camk2g, Camk2n2, Camta1, Capn1, Capn3, Capn5, Casz1, Ccdc136, Ccdc141, Ccdc184, Ccdc85a, Cckar, Ccne1, Ccng1, Cd300lf, Cd38, Cdan1,
Cdc25a, Cdh20, Cdh6, Cdk14, Cdk16, Cdk18, Cdr2l, Cds1, Cemip, Cep43, Cerk, Chga, Chml, Chpt1, Chrm2, Chrna4, Chrna6, Chrnb2, Chst8, Cib2, Cilk1, Cited1, Ckap4, Cldn19, Clec16a,
Clmn, Clstn2, Cnksr3, Col18a1, Colq, Coro6, Cplx1, Cpne4, Cpne7, Cpne9, Cracd, Creg1, Crim1, Crybg1, Cthrc1, Ctif, Ctnnbip1, Cuedc1, Cux2, Cwh43, Daam1, Dab2, Dapk2, Dbndd1, Dcaf8,
Ddo, Depdc5, Dgkq, Dhrs11, Diras1, Disp2, Dlc1, Dlgap1, Dmp1, Dnajc21, Dner, Dnm1, Dnm3, Dpp4, Dscam, Dync1i1, Echdc1, Edaradd, Edil3, Efr3a, Egln3, Eif2ak3, Eif5a2, Elavl2, Elavl4,
Emb, Eml3, Endou, Epb41l3, Ephb2, Epn3, Eps8, Eps8l2, Epsti1, Erich5, Ero1b, Esrrb, Esrrg, Esyt1, Exoc3l4, Extl3, F2r, Fads6, Fam114a1, Fam13a, Fam149a, Fam163a, Fam186b, Fam20b, Fam98a,
Fbxo40, Fbxo9, Fes, Fgd5, Fgf1, Fgf10, Fgf12, Fgf18, Fgf5, Fgf9, Fhdc1, Fhod3, Fign, Fitm2, Flii, Flt3, Fmn1, Fndc4, Fndc5, Foxb1, Frem3, Frmd4a, Frmpd1, Fryl, Fstl1,
Fzd10, Fzd6, Fzd8, Gabbr2, Gad1, Galnt1, Galnt9, Gas6, Gatad2a, Gbe1, Gbx2, Gckr, Gcnt4, Gdf11, Gjc1, Gla, Glipr1, Glra1, Glrb, Gls2, Gm773, Gnas, Gnb3, Gng2, Golim4,
Gpld1, Gpr153, Gpr179, Gpr68, Greb1, Gria4, Grid2ip, Grik1, Grk3, Grsf1, Gsdma2, Gss, Gtf2a1l, Gtf2ird2, Gykl1, Gys1, Hadhb, Hapln4, Hcn4, Hdac9, Heg1, Hhatl, Hivep1, Homer2, Hps3,
Hs3st1, Hsbp1l1, Hsd11b1, Hsd17b12, Hspa12a, Htr7, Iars2, Igf1, Igfbp2, Iglon5, Il6st, Ildr2, Ina, Inhbb, Inpp4b, Inpp5b, Iqsec1, Irag1, Irs1, Irx1, Irx2, Itfg2, Itga3, Itga7, Itpkb,
Iyd, Jam2, Jdp2, Kank4, Katnal1, Kcna2, Kcnab2, Kcnab3, Kcnc1, Kcnc2, Kcnc3, Kcnd3, Kcne4, Kcng4, Kcnh2, Kcnip1, Kcnip4, Kcnj10, Kcnj12, Kcnj3, Kcnj6, Kcnj9, Kcnk10, Kcnk12, Kcnk3,
Kcnk4, Kcnmb2, Kcns3, Kctd15, Kctd9, Kif1a, Klc2, Klhdc8a, Klhl32, Klhl38, Kmo, Kndc1, Kras, L1td1, Lancl3, Laptm4b, Lats2, Lbh, Ldhd, Lef1, Lgi2, Lgi3, Lgr5, Lgr6, Lhx1,
Lhx9, Limk1, Lingo4, Lipa, Lmod2, Lnx1, Loxhd1, Lpgat1, Lpin1, Lrch1, Lrig1, Lrrc38, Lsm11, Luzp1, Luzp2, Lypla1, Mael, Manba, Map3k9, Map4k2, Mast1, Mb, Mb21d2, Mcf2, Mctp2,
Me1, Medag, Megf11, Megf9, Met, Metrnl, Mfn1, Mfsd12, Mgat3, Mindy2, Mir1249, Mir31, Mkx, Mmp15, Mogat1, Mreg, Msi2, Mta3, Mtfp1, Mtfr1, Mtmr11, Mturn, Mtus1, Mxra7, Myl2,
Mylk, Myom1, Myot, Nacc2, Nans, Napepld, Nat8l, Necab3, Nectin3, Nectin4, Nefh, Nefl, Nefm, Nell1, Neurod1, Neurog2, Nfil3, Ngf, Nhlh2, Nhsl1, Nipal2, Nkx3-1, Nmnat2, Nmur1, Notum,
Nqo2, Nr0b2, Nr2f1, Nr2f2, Nrbp1, Nrbp2, Nrg3, Nrip3, Nrn1, Nsf, Nt5dc3, Ntng1, Nudt4, Nudt5, Nxpe3, Nxph1, Ogdhl, Ogfrl1, Olfm3, Opcml, Opn3, Optn, Osbpl1a, Osbpl5, Osbpl6,
Otop1, Otx2, Oxr1, Oxsr1, P2rx3, P2rx5, Pacsin2, Pak1, Pank1, Pappa, Paqr7, Paqr8, Parp16, Parva, Parvb, Patj, Pcdh9, Pcdhgc4, Pdlim3, Pdlim5, Peg13, Pfkm, Pgap4, Phactr2, Phospho1,
Pigq, Pik3c2g, Pip5k1b, Pip5kl1, Pitpna, Pitpnc1, Pkib, Plbd2, Plcb4, Plch1, Plekha7, Plekhd1, Plekhg1, Pln, Plxna1, Pmaip1, Pmfbp1, Pmvk, Pnkd, Pnoc, Ppard, Ppargc1a, Ppfia3, Ppfibp1, Ppm1e,
Ppm1h, Ppm1j, Ppm1l, Ppp1r3a, Ppp5c, Prep, Prkcd, Prkg2, Prox1, Prr13, Prr30, Pstpip1, Ptpn3, Ptpn4, Ptprm, Pvalb, Pygm, Qprt, Rab11fip5, Rab37, Rab38, Rab3c, Rabgef1, Ralb, Ramp3,
Rap1gds1, Raph1, Rasa4, Rasd1, Rasgrf1, Rasl11a, Rassf4, Rassf5, Rassf6, Rbms2, Rbms3, Rd3l, Rell1, Relt, Ret, Retreg1, Rflnb, Rgs16, Rgs3, Rgs6, Rgs9bp, Rimkla, Rims2, Rims3, Rnase1,
Rnf115, Rnf144b, Rnf152, Rnf182, Rora, Rorb, Rps6ka1, Rsrc1, Sacm1l, Sall2, Sash1, Sass6, Scamp5, Scn1a, Scrt1, Scube2, Sdc1, Sec14l4, Secisbp2l, Sel1l3, Sema4g, Sema5a, Septin6, Serpinf1, Sesn2,
Setd7, Sez6l, Sgms2, Sgpp2, Sh2d4b, Sh3bgr, Sh3d19, Sh3gl2, Shank1, Shd, Shisa6, Shisal1, Shox2, Sipa1l2, Six4, Slc12a8, Slc14a1, Slc17a6, Slc22a4, Slc24a3, Slc25a18, Slc26a11, Slc38a1, Slc39a12, Slc41a3,
Slc43a2, Slc45a4, Slc4a8, Slc60a1, Slc6a11, Slc6a17, Slc6a7, Slc6a9, Slc7a10, Slc8a1, Slco2a1, Slco3a1, Slco4a1, Slitrk1, Slitrk6, Smad9, Smpx, Smtn, Smyd1, Snap91, Sncb, Snx8, Snx9, Sox13, Sox3,
Sox5, Sp8, Specc1, Spock1, Spock2, Spon1, Spp1, Spsb4, Sptlc2, Sptssb, Srpx2, Srrm4, St14, St3gal1, St3gal4, St6gal1, St8sia1, St8sia4, St8sia5, Steap2, Stk24, Stk39, Strbp, Stxbp1, Susd5,
Sv2a, Syde1, Syngr1, Synj2, Synpo2, Syt13, Syt7, Syt9, Tafa3, Tafa4, Tanc1, Tcf25, Tcf7l2, Tdrd5, Tlcd4, Tm6sf1, Tmem108, Tmem127, Tmem132c, Tmem151b, Tmem163, Tmem184c, Tmem229a, Tmem229b, Tmem25,
Tmem65, Tmf1, Tnfrsf12a, Tnfsf13b, Tnnt1, Tollip, Tom1l2, Tpcn2, Trh, Trim40, Trim67, Trip10, Trpc3, Trpm3, Trpm6, Trpm8, Tshz2, Tspan11, Tspan14, Tspan17, Tspan33, Tspan9, Tstd3, Ttbk2, Ttc39a,
Ttc39b, Ttc7b, Ttf2, Ttll5, Ttll7, Tuba1b, Tubb3, Tubb4b, Tubb6, Tunar, Ubash3b, Ube2j1, Ubxn2a, Unc5c, Unc80, Usp6nl, Usp8, Vamp1, Vangl1, Vapb, Vash2, Vav3, Vgll3, Vipr2, Vsnl1,
Vwa8, Vwc2, Vwc2l, Whrn, Wnk2, Wnt3, Wnt5a, Wnt9b, Wwox, Xylt2, Ywhah, Zap70, Zbtb4, Zbtb7b, Zdhhc22, Zdhhc9, Zfhx3, Zfhx4, Zfpm2, Zfyve9, Zic1, Zic2, Zic3, Zic4, Zmat4,
Zscan29
